Organism: Homo sapiens
Source: Harmonizome dataset LINCS L1000 CMAP Signatures of Differentially Expressed Genes for Small Molecules
Set type: small molecule perturbation
Association: gene-small molecule associations by differential expression of gene following small molecule perturbation
Measurement: gene expression by L1000 assay

Increased expression (45):
1060P11.3, ACAT2, AREG, ASAH1, ATP2B1, BCL2A1, CAV2, CHN2, CPVL, CR2, CXCR4, CYP51A1, DHCR7, DUSP2, EMP1, ERAP2, EREG, FDFT1, GABPB1, GADD45B, HIP1R, HMGCR, HMGCS1, IVNS1ABP, LAMC1,
LDLR, LEF1, LRP4, MAPKAPK5, MSMB, MSMO1, MYO6, NUP58, PHLDA2, POSTN, RGS1, SC5D, SERPINE1, SGK1, SMPDL3A, SPARC, SYNGR3, TRBC1, TRIB3, VAT1

Decreased expression (42):
- ABCA1 (ATP binding cassette subfamily A member 1)
- ALDH1A2 (aldehyde dehydrogenase 1 family member A2)
- ANKRD10 (ankyrin repeat domain 10)
- ANKRD36B (ankyrin repeat domain 36B)
- APPBP2 (amyloid beta precursor protein binding protein 2)
- ASS1 (argininosuccinate synthase 1)
- C1R (complement C1r)
- CCND2 (cyclin D2)
- CD24 (CD24 molecule)
- CDKN1B (cyclin dependent kinase inhibitor 1B)
- CHRDL1 (chordin like 1)
- CXCL12 (C-X-C motif chemokine ligand 12)
- DNAJB6 (DnaJ heat shock protein family (Hsp40) member B6)
- EIF5 (eukaryotic translation initiation factor 5)
- EIF5A (eukaryotic translation initiation factor 5A)
- ERBB4 (erb-b2 receptor tyrosine kinase 4)
- FNBP1 (formin binding protein 1)
- HMMR (hyaluronan mediated motility receptor)
- IGFBP4 (insulin like growth factor binding protein 4)
- IGFBP6 (insulin like growth factor binding protein 6)
- IGFBP7 (insulin like growth factor binding protein 7)
- IMPA2 (inositol monophosphatase 2)
- KMO (kynurenine 3-monooxygenase)
- KRT14 (keratin 14)
- LAPTM4B (lysosomal protein transmembrane 4 beta)
- MAN1A1 (mannosidase alpha class 1A member 1)
- MKKS (MKKS centrosomal shuttling protein)
- MMD (monocyte to macrophage differentiation associated)
- NMT1 (N-myristoyltransferase 1)
- PLAAT4 (phospholipase A and acyltransferase 4)
- PROM1 (prominin 1)
- PTGIS (prostaglandin I2 synthase)
- PTPN1 (protein tyrosine phosphatase non-receptor type 1)
- RXYLT1 (ribitol xylosyltransferase 1)
- SFRP1 (secreted frizzled related protein 1)
- SFRP4 (secreted frizzled related protein 4)
- SLPI (secretory leukocyte peptidase inhibitor)
- SPINT2 (serine peptidase inhibitor, Kunitz type 2)
- ST6GAL1 (ST6 beta-galactoside alpha-2,6-sialyltransferase 1)
- TFPI2 (tissue factor pathway inhibitor 2)
- TNS3 (tensin 3)
- TOX3 (TOX high mobility group box family member 3)

Set: BRD-K19410523_6-[4-(7-chloroquinolin-4-yl)piperazin-1-yl]-3-cyclohexylpyrimidine-2,4(1H,3H)-dione_HEPG2_6.0_h_10.0_um
